# CPC017 MCF7 24H-tubocurarine chloride pentahydrate (+)-10.0

Organism: Homo sapiens
Source: Enrichr library LINCS L1000 Chem Pert
Set type: genes differentially expressed after treatment with a drug or compound
Resource: https://clue.io/

Up-regulated or higher (9):
ALDH7A1 CMKLR1 DBP DOCK9 DSG2 IFNA2 INSIG1 OSBPL7 ZBTB3

Down-regulated or lower (9):
ADRB3 ATP6V0A2 CCDC33 CNTNAP1 DAXX DISC1 FAM120A OR10J1 SEC22B
